Organism: Homo sapiens
Source: KEA3, kinase perturbations GEO library
Content: genes that change after a single kinase is perturbed (GEO study)

Genes (352):
ABI3, ABTB3, ACP3, ACP5, ACSF2, ACY3, ACYP2, ADA, ADA2, ADAMDEC1, ADRB2, AHRR, AKR1C3, AKR7A2, ALDH1A1, ALDH2, ALOX12, ANXA5, AOAH, APBB1IP, ARMCX1, ASAP2, ATL1, AZU1, BAALC,
BAMBI, BASP1, BEND5, BEX2, BLNK, BMF, BTLA, C12orf75, C1orf162, C1QTNF4, C5, C9orf43, CACNA2D3, CALHM2, CAPG, CARD16, CASP1, CCNG2, CCR1, CCR2, CCR5, CD101, CD14, CD180, CD1A,
CD1C, CD1D, CD1E, CD2, CD200, CD302, CD34, CD37, CD72, CD86, CD93, CD96, CFAP119, CFD, CFP, CHRDL1, CKLF, CLEC10A, CLEC4A, CNN2, CNRIP1, COL24A1, COTL1, CPNE2, CPVL,
CREB3L4, CREBRF, CRIP1, CRISPLD1, CRYBG1, CSF1R, CSF3R, CSRP2, CTHRC1, CTSG, CTSO, CTSS, CTSW, CX3CR1, CYBRD1, CYRIA, CYSLTR1, CYTL1, CYYR1, DAPP1, DCANP1, DDAH2, DEPTOR, DISC1, DLK1,
DPEP2, DSG2, DTX4, DUSP4, ELANE, ELK3, ENHO, ERG, EVI2A, EVI2B, FAM228B, FCER1G, FCGR1BP, FCGR1CP, FCGR2B, FCGRT, FCMR, FCN1, FES, FGL2, FHL1, FLT3, FOS, FRAT1, FZD2,
GABARAP, GABRE, GALNT12, GAPT, GAS2L3, GAS7, GCHFR, GEM, GGTA1P, GIMAP2, GIMAP7, GLIPR1, GLYR1, GPR146, GPR18, GPR183, GPR34, GPR82, GRN, GSTM2, GSTP1, HCK, HEMGN, HIC1, HLA-DMA,
HLA-DMB, HLA-DPA1, HLA-DQA1, HLA-DQB1, HLA-DRA, HLA-DRB1, HLA-DRB3, HLA-DRB5, HLX, HOXA5, HOXA7, HOXA9, HSD17B11, HTR1F, ICAM3, IFI16, IFI30, IGF1, IGLL1, IGSF6, IL13RA1, IL18, IL6R, IMPA2, IPCEF1,
IRF5, IRF8, ITGA6, ITGAL, ITGB2-AS1, ITGB7, ITM2A, ITM2C, JAML, JCHAIN, JUP, KCNE5, KCTD12, KLF4, KLHL24, LGALS3BP, LILRA2, LILRB1, LINC00537, LINC00926, LOC100133583, LOC100310756, LOC100505481, LOC100505501, LOC100506585,
LOC100506966, LOC100507642, LOC100509635, LOC100510495, LOC100510692, LRMDA, LRRC25, LRRC37B, LRRC70, LRRK2, LSP1, LTC4S, LY75, LY86, LY96, MAN2B1, MANBA, MAP4K1, MARCHF1, MARCKS, MGLL, MICAL1, MILR1, MN1, MPEG1,
MPZL2, MS4A4A, MS4A6A, MS4A7, MYO18A, MYO1F, NAPSB, NCALD, NCF1, NCF1C, NCKAP1L, NEURL1B, NLRC4, NOG, NOL12, NPC2, NREP, NRXN2, OLR1, OTULINL, P2RY10, P2RY13, PALD1, PALLD, PAN3-AS1,
PAQR8, PARP8, PBXIP1, PDCD4, PDCD4-AS1, PECAM1, PKIB, PLA2G7, PLAAT4, PLAC8, PLBD1, PLD4, PLEKHO1, PLXDC2, PLXNC1, PNRC1, PPBP, PRAM1, PREX1, PROM1, PRTN3, PSMB9, PTGER4, PTPRCAP, PYCARD,
QPCT, RAB7B, RAP1GAP2, RBKS, RCAN3, RCSD1, RGL1, RGS2, RHOBTB1, RIPOR2, RNASE3, RNASE6, RNF125, RTN1, S100A12, S100A8, S100A9, SAMHD1, SATB1, SCN4B, SELL, SEPTIN6, SERPINB10, SERPINB2, SH2D3C,
SH3BP4, SHANK3, SIGLEC12, SIGLEC17P, SIGLEC5, SIRPB2, SLA, SLAMF7, SLC12A7, SLC46A3, SMIM14, SMIM24, SNN, SORL1, SOX4, SPINK2, SPNS3, SULF2, SYTL1, TASL, TBC1D8, TGFBI, TIFAB, TIMP2, TLR1,
TLR10, TLR8, TMEM52B, TMEM71, TMSB15A, TNFSF13B, TNNI2, TRANK1, TRAPPC6A, TSPOAP1, TUBA1A, TYROBP, UBA7, UBTD2, VPREB1, YPEL3, YPEL5, ZBED3, ZBED5-AS1, ZBTB8A, ZC3H12D, ZFP36, ZFP36L2, ZNF217, ZNF253,
ZNF439, ZNF610

Set: ABL1 MUTANT HUMAN GSE15811 SAMPLE 1871
